Medronic-Acid
Homo sapiens, Enrichr library LINCS L1000 Chem Pert Consensus Sigs

Set type: genes differentially expressed after treatment with a drug or compound
Resource: https://maayanlab.cloud/sigcom-lincs/#/Download

Up-regulated or higher (247):
SLCO1B3, CLTA, ANOS1, TNFSF10, HOMER1, PSMD4, ZNF395, KLK11, ARHGAP29, HDAC1, CMAS, SMC2, HSD17B11, TCN1, DSG1, SLC25A14, MTMR1, DPYD, G3BP1, PAPSS1, PEG10, GIMAP4, KCNJ2, LEPROT, PCDH9,
NOTCH2, TACSTD2, GNG12, VSIG4, DYNC1LI2, IL1A, COL5A2, GSTM3, SOX11, KLK12, PDZK1IP1, APLP2, L1CAM, FRMD4B, GAS1, GOLGA8A, MCCC1, PLS3, ABITRAM, JPT2, SCPEP1, LMO4, TXNIP, SLC7A7, ASRGL1,
HAL, ETNK1, ATP11B, GPM6A, NCK1, SLC7A1, C2CD5, SERPINE2, COBL, ADGRG6, EFNB2, IRAK3, IKBKE, CCR2, OLIG2, AK4, GC, NUCKS1, KCTD12, NRN1, TPD52, CREG1, NBPF10, KCNJ16, S100B,
PLBD1, QKI, SSBP2, NUP85, IQGAP1, METRN, KIF1B, E2F2, PTPRD, MMRN1, ADO, ZSCAN18, EHF, ALDH2, PDIA3, KANK1, DSG3, MAL, FABP7, SMARCA2, JUP, RFC2, KMT5B, AHNAK, TMEM255A,
HLA-DRA, GLUL, NAPG, HOPX, GLTP, RC3H2, KLK10, CLIC3, FGL2, CPD, PRPF4, CDH1, CD14, CBS, SLC12A2, STC1, POU4F1, DNM1L, FXYD3, PDLIM1, MAFB, TWF1, CHI3L1, MYO5C, ARPC5L,
PRIM1, GPC4, ARPC3, FBP1, CLU, GZMH, CRELD2, IFNG, CTSS, NR3C1, SLC24A3, CCND2, RHOBTB3, STUB1, SPIN1, AGO3, ABCD3, TYRP1, IRS2, CLTB, DNAJB6, RCAN1, PSEN1, ZBED2, MTF2,
SORT1, UAP1, ABAT, MS4A6A, NAB1, GALNT3, NUPR1, CX3CR1, EMP2, RTN3, SLC75A1, CPVL, MELK, GSDMB, FUT8, CCNE2, DRC9, PRSS3, NCBP1, FEZ1, ENC1, HSPA5, MNDA, PRKCA, MBNL1,
ALB, SLC1A3, GPSM2, IGFBP2, CMTM6, ASCL1, KRAS, CEBPD, TAGLN2, CORO2B, KDM5A, CASP1, GULP1, GALNT7, ITGAE, CFH, WASHC4, PPIC, IGSF3, GLOD4, ZKSCAN1, WNK1, GZMB, LAMP2, IL13RA1,
GCH1, FOLR1, SSPN, LCN2, RFNG, ALDH3B2, SPRR2B, TSPAN8, GASK1B, GBP2, ERP44, F3, LTA4H, WIF1, GZMA, PAN2, HSD17B4, NCAN, KAZN, PRELP, DMAC2L, APOD, ZBTB18, BCAT1, COMT,
SNCA, MAMLD1, NMRK1, DKK3, ST6GALNAC5, RAB14, ST3GAL5, MAGEA3, ALDH6A1, FAM111A, KRT13, SNRPD3, GATM, FGFR3, ISOC1, TLR4, TM6SF1, ZNF410, CTNNAL1, OXCT1, IGFBP5, S100A12

Down-regulated or lower (244):
DSP, SIX2, ADAM12, MEST, ARID5B, TNNT1, HPRT1, COL15A1, ENPP2, MAP3K5, HDDC2, HSPH1, ANGPT1, TGFBI, FGG, GEM, CEACAM5, PTK2B, GALNT14, TENT5A, TPSAB1, HPCAL1, UGDH, DAB2, PTK2,
CD37, TPD52L2, SCAF8, MEF2C, ACTA1, TRAPPC6A, HMG20B, HSPE1, GPX4, LY6E, BSG, CYP1B1, EPS8, PUF60, SNAP25, EEF1E1, PHKA1, CIT, PCOLCE, SERPINB9, ATP6V1H, CTSH, ID1, TNNC2, LAMB1,
CR2, PAX5, CCNL1, SESN1, SCGB2A1, FAS, OAT, SLC14A1, CCNG2, FADS2, KRT23, WFDC1, LDB2, DCK, ACAN, PLAGL1, TRIB2, OLFM1, GRK5, CD79A, F2RL1, CPE, TSPAN6, KDM3A, ADA,
HLA-DQA1, SLC5A6, NREP, MUC4, MAPK9, AMDHD2, PRKAB1, TUBB6, OPN3, ANPEP, MMP11, CHGB, NOTCH3, PRKD2, COL4A6, COX17, HOXA5, TSPAN7, GDF15, AGTR1, CTSD, TBC1D9, SUB1, AKR1C3, PIEZO2,
IFIT1, SPARCL1, RAPGEF5, CXCL13, CCNE1, LPAR6, RFTN1, SRC, CCL19, ID3, CCN2, SCAMP4, FGF9, EGLN3, SDC1, FAM13A, SUGCT, TXNRD1, NVL, TBX3, PTGES, CEACAM1, TGFB1, SLC47A1, NID2,
CDYL, NR2F1, ASPH, RPS4Y1, ANGPTL4, RUNX3, MUC5B, RAB20, IPO13, PHACTR1, TIMM13, AHR, LPCAT1, PALLD, SLC39A8, LXN, PAPSS2, OLFML2B, NEFM, LSP1, SPINK2, TBC1D8, ADGRG2, DUSP2, EMX2,
SRGN, MSMB, SPART, GABRP, FTH1, ADH5, IKZF1, LIMCH1, JADE2, RGS4, NME4, DCLK1, IFITM1, CUX2, RPL39L, GPR183, SHB, SELENOW, HTRA1, HOXB6, VAT1, DCPH1, SNRPG, CD36, NEFH,
NT5DC2, SLC16A6, STAR, PLIN2, LTF, MAP4K4, EEF1A2, AKR1C1, COL4A2, CHI3L2, ABCC3, PSMB8, PROM1, FSCN1, C2CD2, VDAC1, RRS1, CYP4F11, ISG15, EZR, MSRA, TCF7, COL18A1, RNF167, CXCL12,
PPDPF, CEMIP, FAP, AKR1C2, TRIM13, RHOH, EAF2, TIMP3, ATP2A3, THY1, CXCR4, CGA, CTNNA2, RARRES2, BIN1, NDUFAB1, SLN, SELL, ADM, ZFP36, LSM5, IDH2, ID2, DLK1, CLEC3B,
NECAB3, ANGPTL2, NISCH, PLXDC1, RCAN2, CHGA, CCNA1, RHOB, PSMA7, DACT1, COXFA4L2, GRINA, SLC12A7, GABRE, CPB1, MAP7, RTN2, SPRED2, PLPP1
